# TNIK knockdown human GSE17623 sample 2028

Organism: Homo sapiens
Source: Enrichr library Gene Perturbations from GEO
Set type: genes differentially expressed after knockdown, knockout, mutation or overexpression of the named gene
Resource: http://www.ncbi.nlm.nih.gov/geo/

Up-regulated or higher (285):
CRHBP, ZNF252P-AS1, CD53, LCN2, GPR141, NR0B1, FGF14-AS2, OR3A1, RMI1, ELOVL2, MBD3L2, CABLES1, LOC102724201, MAGEB6, LPXN, IDO2, MIR1915HG, CDYL2, ZNF813, EBF1, SPATA19, ARMCX2, ZNF233, GPR65, IRS4,
LOC727983, IL23A, TMEM200B, SLC25A30, PASD1, ENO1-AS1, CPZ, MCMBP, LINC00526, PEBP4, KDM7A-DT, SPINK13, CYP2C18, CATSPERD, POTEC, THAP10, C2orf80, LOC101927081, HOXA11-AS, LOC102724631, WTAPP1, LOC100288675, DBX2, PTBP2, ABCA8,
GAFA2, IFNA6, ZFP37, KIAA1210, SEPSECS, PAGE2B, UGT1A8, ZNF688, B3GALT4, C10orf95, KBTBD7, TPD52L3, DNM3OS, IFT70A, APOH, ZNF256, RNF133, PRORSD1P, STK24-AS1, ZNF483, BLZF1, C3orf80, LOC257396, H3C14, SOCS2,
SPIN3, TXLNB, CCDC169, SLC35G1, PDK4, ZBTB3, IL20, ANKRD18DP, KLK7, ELOA3P, ALX1, ANXA10, DSC1, TTR, MYZAP, ARHGAP5-AS1, NUTM1, LOC100507642, TFDP3, CRTAM, LRCH1, FBXO4, SESN1, KCTD18, SPARCL1,
GPER1, ZNF75A, KCTD8, ZNF572, ZNF205-AS1, C19orf18, TRIM66, F8A1, TMEM154, ZNF582, GPR88, ZFP62, KBTBD3, UNG, DGKE, DIRAS2, LINC00944, TEK, LOC286359, LOC100270746, GATM, PROK2, ZNF550, IL31, LINC01127,
MAGEA4, C10orf90, SPANXN3, DGKG, SKIDA1, CALCRL, DCTN1-AS1, MPZL3, TSPYL4, BRINP1, ZPLD1, ZNF180, ABCD2, DPY19L3, ETNPPL, RNF180, SLC5A9, ZNF695, CATSPER1, PLPP6, ANKRD37, ZNF671, CFAP47, ZNF101, ZNF396,
SLC25A21-AS1, OR2T8, CDH13, ST7-AS1, KLRG1, LIFR-AS1, EOGT, LOC730961, APOBEC3H, FANCF, LOC728705, TOGARAM1, SLC22A3, KAT14, ELAC1, NIPBL-DT, LASP1NB, GPR101, PAXBP1-AS1, GPR83, MBD2, BMAL1, HIPK1-AS1, GDF9, SFR1,
ZNF287, ZNF501, LINC00602, RBP2, KCNA4, LYZL4, FAM238C, GABRR1, ZNF19, CCR7, TRAV12-2, LOC644450, TMEM248, MUC15, RIMBP3, LOC100128239, NEUROD1, HLA-DRB6, AMACR, F2RL1, FUT2, ITGA10, SAMSN1, LOC100147773, LOC285389,
ANKAR, SPON2, LOC101927765, GPR158, LINC00608, TTTY22, KANSL2, LINC00303, RNASEL, DBIL5P, DRC2, CLDN1, LOC100288842, KRABD1, CMTR2, LHCGR, PRDM13, LOC642929, HNRNPCL1, CCDC140, KITLG, RBPMS-AS1, BOLL, CNIH3, HECW2,
IQCF5, LOC100128219, SSMEM1, GGACT, TCIM, PRRT3, SCGB1D1, BRWD1-AS1, TCEANC, C3orf70, CCDC63, TEX28, ASB14, LOC100049716, DKFZP586K1520, BRDT, CT83, TRAM1L1, AQP11, WFDC6, TADA2A, SPRYD4, C1QTNF9, MYH15, ZNF365,
CHI3L1, SSX8P, ZNF329, SPANXD, CCDC89, ZNF814, THNSL1, ATP1B4, MS4A4A, SEMA7A, C6orf62, SLC9A3, SSR4P1, FAM53B-AS1, DRC7, PIGV, ARRDC3, LOC100126784, TTPA, CDH20, LIPA, OLFM4, CCDC87, COL5A3, ZIK1,
ABCA10, ZNF649, PRRX1, KRTAP4-9, RWDD2B, OTOA, ZNRF2P1, IFNL3, HYCC1, CLRN3

Down-regulated or lower (315):
FLNC, PITPNM1, MICAL1, SYN1, PRPF19, RGS9, PLEK, LCE5A, SAPCD2, LOC101928461, FBH1, PFDN6, PRRT2, SLC10A2, AXIN1, ERF, SH2B1, POLN, COL4A4, EP300, MEDAG, WASF2, CXCR3, CBR3-AS1, TRAP1,
ACTN3, TMEM161B-DT, FSTL3, MROH2B, CABP1, CHD8, FKBP10, HLA-DRA, BIRC7, SCUBE2, CGNL1, PRDM5, AMN1, ABCA7, CD160, DKFZP564C152, UCP1, AHDC1, LRIT2, LOC90834, MEP1B, AKAP8L, ZFPM1, PLPPR3, FGFRL1,
BEAN1, SLC16A4, IPO7, HES7, RTN1, KHDRBS2, SERPINB10, GATA1, TLX1, HCN2, CFAP95, TIMM44, LOC253842, DEFB127, CAMP, FLJ22184, TRAF3IP2-AS1, LOC142937, ABLIM3, DOCK6, SHROOM2, FCGRT, ZNF487, RBFOX3, PI4KAP2,
CPXCR1, ETV5, KDM4A, PABPC1L, LGI1, SYCE2, POLR2M, KLRK1, FLJ40453, VN1R1, CCKBR, TAGLN2, UBXN7, GPC4, PER1, SLC25A31, NEUROG3, LGALS16, PAK5, SETD1A, DPP3, MB, RPF2, TMEM266, RAD23A,
NFAT5, MTUS2, ARL4C, CAPN6, LRRC3, TFPI, LOC283701, OAS2, CSF2RA, DDI1, CNTFR, PRUNE2, JAG2, S100A7A, GSC2, SF3B4, FURIN, MIRLET7BHG, LOC101928303, STRC, GCNT2, MACF1, GBP7, USP53, CDH17,
MALAT1, ODF1, LOC440461, NLRP10, WASL, TGFBI, FAHD2CP, DCHS1, KDM6B, ANO4, MAP3K19, ATP7A, EEF2, IFITM5, RNF40, MSS51, FBXO36, HOXC4, HOXB8, CORO1A, RNF166, QPCTL, LOC100505912, ZNF579, MYOCD,
CCND1, CDC42EP5, INCENP, CDPF1, ANKRD36B, HNMT, CARD9, DRC1, LOC403312, RILPL1, TCF7, GRIN2D, TMC6, AP1S1, LOC100287497, PRKAR2B, PGGHG, FXYD1, NKX2-8, RBMY1E, TNIK, STON1, KCNJ3, IGF2BP2, RAC3,
CHST9, UBL4B, LINC01114, CAMK2N2, POU3F3, MICOS10P1, TAAR1, ECEL1, CTAG2, ADAMTS20, SPNS1, CAPN1, CFAP52, DNAJC7, LYLDT1, KRTCAP3, GNB2, GPR150, SIGLEC12, SYT16, STK32C, FRMPD4, TRIM43, SLC1A5, PICK1,
ZBTB46-AS1, HNRNPUL2, DUXAP8, HOXD12, LGR5, BRD3, ZCCHC18, LRRC37A3, LY9, CAMK2B, SULT1C2, CPM, CDY2A, LMNB1, LCP2, GBA2, KIF12, ADAMTS17, DLGAP3, FLJ31713, SLC39A7, QARS, HNRNPA0, B3GAT1, FHOD1,
ATP8B4, GRAMD1A, ZCCHC2, H1-5, RAPGEFL1, IGKV2-24, CSPG4, LINC00507, LINC01619, MIX23, DDIT4, AR, NDST3, CECR2, ITGAD, HPN, RPL34-DT, NXPE1, CMIP, STBD1, TCF7L1, TAFA3, BGN, SPTA1, RET,
CYP51A1-AS1, ANXA6, IGIP, LIMK1, DNM1P35, LYPD8, GAS6, TMED9, SYDE2, EEF1A2, FLNA, REC114, SOX2-OT, GABRA4, TMEM67, PKD1L1-AS1, HCN4, ZCCHC12, ZNF768, LRRC4C, HOXC11, FAM167A, GOLIM4, OAS3, ARHGEF25,
TMEM8B, SBF1, LOC100132593, EPOP, RNF112, ENO2, COX6A2, FXR2, THAP2, HSP90AB6P, SCRT2, AKT1, SEMG2, ZNF282, ZNF827, MAMDC2, TSPAN11, PRPH2, SMC1B, PHOX2A, SLC12A4, LOC100129447, WNT11, METRN, SPO11,
FSCN1, EMD, PRPS1, FAM228A, HES5, DUSP9, CRYBA2, GPR153, PDAP1, UBE2E1, SOX14, RBPMS, C1orf216, SAXO2, RARRES2

Study: GSE17623
